# BRD-K20505830

Organism: Homo sapiens
Source: Harmonizome dataset LINCS L1000 CMAP Chemical Perturbation Consensus Signatures
Set type: small molecule perturbation
Association: gene-small molecule associations by differential expression of gene following small molecule perturbation
Measurement: gene expression by L1000 assay

Increased expression (75):
- BTK (Bruton tyrosine kinase)
- HSD17B10 (hydroxysteroid 17-beta dehydrogenase 10)
- LYN (LYN proto-oncogene, Src family tyrosine kinase)
- APBB2 (amyloid beta precursor protein binding family B member 2)
- TUBA1B (tubulin alpha 1b)
- NAA40 (N-alpha-acetyltransferase 40, NatD catalytic subunit)
- PRL (prolactin)
- GATM (glycine amidinotransferase)
- DPEP2 (dipeptidase 2)
- ELOVL6 (ELOVL fatty acid elongase 6)
- FCER1G (Fc epsilon receptor Ig)
- GH1 (growth hormone 1)
- NUP214 (nucleoporin 214)
- SUPV3L1 (Suv3 like RNA helicase)
- FXYD6 (FXYD domain containing ion transport regulator 6)
- PKNOX2 (PBX/knotted 1 homeobox 2)
- CD93 (CD93 molecule)
- FCGR3B (Fc gamma receptor IIIb)
- TYROBP (transmembrane immune signaling adaptor TYROBP)
- IFITM3 (interferon induced transmembrane protein 3)
- ANOS1 (anosmin 1)
- C5AR1 (complement C5a receptor 1)
- ALDOA (aldolase, fructose-bisphosphate A)
- SELPLG (selectin P ligand)
- PRPSAP1 (phosphoribosyl pyrophosphate synthetase associated protein 1)
- AGT (angiotensinogen)
- CFLAR (CASP8 and FADD like apoptosis regulator)
- MAMLD1 (mastermind like domain containing 1)
- CHST3 (carbohydrate sulfotransferase 3)
- HMGCS1 (3-hydroxy-3-methylglutaryl-CoA synthase 1)
- SLC1A4 (solute carrier family 1 member 4)
- COLGALT2 (collagen beta(1-O)galactosyltransferase 2)
- SNX10 (sorting nexin 10)
- TRPV1 (transient receptor potential cation channel subfamily V member 1)
- FABP7 (fatty acid binding protein 7)
- TUBA1C (tubulin alpha 1c)
- UBE3B (ubiquitin protein ligase E3B)
- SIGLEC8 (sialic acid binding Ig like lectin 8)
- PARP12 (poly(ADP-ribose) polymerase family member 12)
- GIGYF2 (GRB10 interacting GYF protein 2)
- NT5DC3 (5'-nucleotidase domain containing 3)
- SP140L (SP140 like nuclear body protein)
- LYZ (lysozyme)
- RPL37A (ribosomal protein L37a)
- APOBR (apolipoprotein B receptor)
- ID4 (inhibitor of DNA binding 4)
- UGT2B28 (UDP glucuronosyltransferase family 2 member B28)
- VSIG4 (V-set and immunoglobulin domain containing 4)
- XYLT1 (xylosyltransferase 1)
- GOLGA8H (golgin A8 family member H)
- MYO1F (myosin IF)
- CNTRL (centriolin)
- NCF2 (neutrophil cytosolic factor 2)
- NLRP3 (NLR family pyrin domain containing 3)
- ZIC1 (Zic family zinc finger 1)
- MX2 (MX dynamin like GTPase 2)
- ITGAX (integrin subunit alpha X)
- RBM19 (RNA binding motif protein 19)
- CHKA (choline kinase alpha)
- FCGR2A (Fc gamma receptor IIa)
- VPS8 (VPS8 subunit of CORVET complex)
- NCOA1 (nuclear receptor coactivator 1)
- LGALS1 (galectin 1)
- H3-3B (H3.3 histone B)
- IRAK1 (interleukin 1 receptor associated kinase 1)
- SERPINA7 (serpin family A member 7)
- GTF3A (general transcription factor IIIA)
- BMP7 (bone morphogenetic protein 7)
- APOC2 (apolipoprotein C2)
- ANKRD1 (ankyrin repeat domain 1)
- SP110 (SP110 nuclear body protein)
- WDR70 (WD repeat domain 70)
- NME8 (NME/NM23 family member 8)
- GNAS (GNAS complex locus)
- CD300A (CD300a molecule)

Decreased expression (62):
CLTC IKZF1 CD3G BCL11B SPACA1 GP6 AKAP5 GRTP1 PFKL NPY RAD21L1 IPCEF1 NVL GVINP1 CCR7 NMT2 PMM1 ITK PAQR5 USP12P1 MROH9 TULP1 WASF3 MSH6 IL7R
APBB1 GPR132 FBXL4 CD40 HOXD13 GNRH1 NUCKS1 RESF1 DRD1 MPPED1 TNFRSF1A BEND5 IHH ACTR1B SFRP1 HUNK GPR176 TESPA1 PDE7B CD40LG MAGEB3 HMG20B FOXN1 PDE9A SERPINB13
FLT3LG EDEM1 STAMBPL1 CKMT2 RAPGEFL1 BPNT1 CABP5 SLC35B1 MYF6 YJU2B IL7 MFHAS1
